CPC001 VCAP 24H-ryanodine-10.0
Homo sapiens, Enrichr library LINCS L1000 Chem Pert

Set type: genes differentially expressed after treatment with a drug or compound
Resource: https://clue.io/

Up-regulated or higher (7):
CREB1 GLP2R DNAJC4 DOK4 ASGR2 CRBN BCAT1

Down-regulated or lower (16):
ARHGDIA, COPS8, DNMT1, LMX1B, MAP2K2, MTMR7, NBR1, NCR3, PIGF, PTMA, PUS7L, RBKS, SLCO5A1, TBC1D1, TFCP2, TXNRD1
